Organism: Homo sapiens
Source: Enrichr library LINCS L1000 Chem Pert
Set type: genes differentially expressed after treatment with a drug or compound
Resource: https://clue.io/

Up-regulated or higher (99):
ESR1, IVD, LILRB3, ACSF2, PPFIBP2, ACKR4, EPS8L2, IER3, KHDRBS1, AVEN, LUM, MRM1, GTF2E2, KDM4A, EIF3M, CPA2, CDS2, GABRA6, H2BC5, EID1, ACTB, ALDH1A3, ADSL, PPIA, TMEM156,
CALCRL, SLC25A46, BCL6, KRT18, ULK2, MFNG, NPTN, TG, PARD3, CAPN9, WDR59, COCH, DBH, ASS1, PRAMEF12, PPP1R10, PHC1, DOCK6, BCLAF1, HSPA1L, ITGA2, CD4, ERBIN, OLFM1, CNGA1,
ANGEL2, ITPR1, NUDT2, IBTK, TGM2, PTPN22, RIPOR1, DRD1, ABI2, NOX1, PSG3, BIN3, APOC4, IGFALS, ZWILCH, TAF1A, KLK13, CAST, WASHC4, TOX4, ARMH3, FUBP1, COX7C, BAX, FEN1,
NOTCH2, MEAK7, GPRASP3, ST8SIA3, PATJ, CDH6, CDKL3, KLHL22, PRKCI, CAPN10, FLNA, PROM1, IFI44L, APOE, TM9SF1, RNF39, IL22RA1, NOS2, SRCAP, WDR83OS, FLT1, ZNF512B, LHCGR, PRAMEF11

Down-regulated or lower (184):
ABCA5, ABCA6, ABCD2, ABCF1, ACAA1, ACADL, ADA2, ADAM22, ADAM23, ADK, AHSP, AKT3, ALX3, AMACR, AMDHD2, ANGPTL2, ANXA5, AOC1, AOC4P, AP2S1, AP3S2, APBA1, APOM, AQP1, ARHGAP25,
ARHGEF3, ARID3B, ARID5B, ARIH2, ARL4D, ARL6IP1, ASB1, ASPHD1, ATXN7L1, AURKA, BBIP1, BBS9, BHLHE40, BMP10, BMS1, BNIP3L, BRD3OS, C3, CAB39, CALU, CAMK1G, CARMIL1, CCHCR1, CCL5, CCN2,
CCR9, CD4, CD6, CD84, CDC40, CDC42EP2, CDK6, CHIC2, CHRNA5, CHRNG, CHTOP, CLDN7, CLEC1B, COL10A1, COPZ2, CRISP3, CTF1, CTRL, CTTN, CUL9, CYLD, CYP27B1, CYP3A43, CYSLTR1, DAXX,
DBI, DDX4, DEGS1, DENND1C, DGKG, DHPS, DHX34, DIP2C, DMAC2L, DNAJC4, DNAL4, DNM1, DOC2B, DOK5, DPYSL3, DUSP3, ECHDC1, ECI2, EDIL3, EED, EGFL6, EGFR, EIF1AX, ELF5, EML3,
ESR1, EXO5, FAIM, FAM149B1, FAM153A, FANCC, FBXL6, FBXO11, FDFT1, FFAR3, FGFR2, FLAD1, FLJ42627, FOXC2, FOXG1, FPR3, FTCD, FUCA1, FZD3, GAL, GFPT1, GINS4, GJB1, GNPDA1, GOLGA2,
GSK3A, GUCA1A, HAS1, HCG4B, HDAC6, HDC, HDGFL3, HEMK1, HIF1AN, HLA-B, HLF, HOXD11, HSD17B11, ICAM1, IPO13, JMJD6, JPT2, KIF14, KLHL21, LHX1, LIPA, METRN, MTERF3, MVB12B, MYO10,
NALF1, NGRN, NMT1, NOP16, NSG1, NUSAP1, OARD1, PARP1, PCM1, PPAT, PPIC, PPP1R14B, PSMD2, PSPH, PTPRK, RAB3GAP1, RAD51C, REEP5, SESN1, SFN, SH3BP5, SKIC2, SLC19A4P, SMNDC1, SOX11,
SQOR, STAT5B, STK38, STUB1, TASOR2, TCERG1, TMCO1, ZNF160, ZNF586

Gene list: CPC004 PC3 6H-epirubicin hydrochloride-10.0
